Organism: Homo sapiens
Source: Enrichr library Sciplex Drug Perturbation Signatures 2025
Set type: genes differentially expressed after treatment with a drug or compound
Resource: https://jaspar.elixir.no/

Up-regulated or higher (500):
AAK1, ABCA7, ABCB9, ABTB2, ACACA, ACAD10, ACLY, ACOT7, ACSBG1, ACSL3, ACSL4, ACSS2, ACTG1, ADIPOR2, AFF4, AFG2A, AHNAK2, AKAP13, ALDOC, ANGPTL4, ANKIB1, ANKRD27, AP2A1, APLP2, AREG,
ARHGAP9, ARIH1, ARL6IP1, ARL8B, ARMC1, ARMC9, ATG4B, ATP1B2, ATP2B4, ATP6AP1, ATP6V0A1, ATP6V0D1, ATP6V1A, ATP6V1D, ATP6V1H, ATRN, BAIAP2, BCAP31, BCAS3, BICDL1, BIN3, BLTP2, BLVRB, BSG, BTAF1,
CACUL1, CALM1, CALN1, CALR, CALU, CAVIN1, CBFA2T2, CCDC47, CCDC88A, CCN2, CCNYL1, CCSER2, CD46, CD81, CDKL5, CDPF1, CEACAM20, CERS6, CGREF1, CHD4, CHGA, CHORDC1, CKB, CLCN3, CLEC16A,
CLIC4, CLIP2, CLPTM1, CLTA, CLTC, CLU, CNKSR3, COG5, COL23A1, COL26A1, CORO1C, COTL1, COX6A1, CPEB4, CPM, CRISPLD2, CRK, CSNK2A2, CTNNBL1, CYCS, CYP4F2, DAAM1, DAD1, DBI, DCAF7,
DCXR, DDIT3, DHCR7, DHRS2, DLGAP4, DNAH12, DNAH3, DNAJA1, DNAJB1, DNAJC1, DNHD1, DNM3, DPM1, DYNC2H1, EDA, EEA1, EEF2, EGFL7, EIF2S1, EIF3I, EIF4A3, EIF5B, EMC3, EML6, ENOX1,
EPB41L5, ERGIC2, ETV7, EXOC6B, EXT1, EXTL3, EZR, FAM13B, FAM220A, FAM234A, FAM91A1, FARP2, FASN, FBH1, FBXL2, FBXL20, FBXO33, FDFT1, FKBP14, FLNA, FRYL, FTCD, GALNT11, GAN, GCLC,
GFOD2, GFPT2, GIPC1, GLS2, GM2A, GMCL1, GMPR, GNG7, GOLGA4, GOLGB1, GPATCH2L, GPRC5A, GPS1, GRB2, GRN, GSK3B, GSTP1, GTF2A2, GTF2B, GTF2H3, H1-10, H2AC6, H2AZ2, H2BC5, H3-3B,
H4C8, HADHA, HADHB, HDAC3, HECTD4, HELZ, HERC1, HIP1, HIVEP3, HLTF, HMGCR, HMGCS1, HOMER2, HPS5, HSD17B11, HSD17B12, HSDL2, HSP90AA1, HSP90B1, HSPA5, HYCC2, IDH1, IDI1, IFT88, INPP5A,
INSIG1, IQGAP1, ITPR2, JARID2, JPT1, KATNBL1, KCNAB1, KDM4B, KDM5A, KDM5B, KIAA0586, KIDINS220, KIF1B, KIF3A, KIF3B, KLHL13, KLHL29, KMT2C, KNTC1, KRT19, KTN1, LDLR, LIMA1, LMBR1, LMF2,
LMTK2, LMTK3, LOC112694756, LPCAT3, LPIN1, LRPPRC, LTBP4, LUZP1, MACROD2, MAD1L1, MAGT1, MAP2K1, MAP2K3, MAP3K14, MAPRE2, MARCHF6, MARK3, METAP1, MFSD8, MICU1, MKNK2, MLEC, MLF1, MMAB, MNAT1,
MORF4L1, MRPL13, MTHFR, MTMR14, MUSK, MYCBP2, MYH10, MYH14, MYO9B, NARS2, NAV2, NBEAL1, NDUFA2, NHERF1, NME7, NMT2, NOL10, NOSIP, NOVA2, NPC1, NPC2, NPLOC4, NPTN, NR1H4, NR4A1,
NR6A1, NUP98, NXN, OGA, ORC4, OS9, OSBPL8, OTUD7A, P4HB, PABPC1, PANK3, PARP16, PCBP3, PCLO, PCNX4, PCYOX1, PCYT2, PDCD11, PDE6D, PEAK1, PEG10, PHF14, PI4KA, PIK3C2A, PIP5K1A,
PITPNA, PITRM1, PKM, PLD3, PLEC, PLEKHB2, PNPLA2, POLR2L, PPM1E, PPM1G, PPP1R10, PPP1R13B, PRKCB, PSMD2, PTEN, PTGES2, PTPN1, R3HCC1, RAB11FIP1, RAB3B, RAB7A, RABEP1, RABGAP1, RACK1, RAD51B,
RALGAPA2, RALY, RB1CC1, RBBP5, RBBP6, RERE, RHOA, RILPL2, RIMKLB, RIOK3, RNASE7, RNF138, RNF216, RNFT2, RNGTT, RPL12, RPL15, RPL18, RPL19, RPL28, RPL38, RPL3L, RPLP0, RPLP2, RPS16,
RPS2, RPS4X, RPS4Y1, RPS5, RPS6KC1, RSU1, RTN3, RUVBL2, SAMD4B, SAMHD1, SAP130, SBNO1, SCD, SCGB1D1, SDC4, SEC22A, SEL1L, SELENOI, SENP5, SEPTIN10, SERBP1, SERPINB1, SERPINB9, SERPINE1, SETX,
SFTPA2, SGPL1, SH2D4B, SIN3A, SIRT2, SKI, SKIC3, SKP1, SLC16A3, SLC25A1, SLC25A21, SLC2A6, SLC31A1, SLC35D4, SLC38A1, SLC38A10, SLC38A12, SLC9A1, SMCHD1, SMG6, SMYD3, SNX1, SNX29, SOAT1, SORBS1,
SPAG9, SPATA17, SPIDR, SPTAN1, SQLE, SQSTM1, SREBF1, SRP54, SSBP2, STAT1, STAT3, STAU1, STIP1, STK4, STX8, SUFU, SUPT5H, SYAP1, SYNRG, SYT12, TAF3, TANC2, TAOK3, TASOR2, TASP1,
TBCE, TCN2, TENM1, TESK2, TEX14, TEX2, TFPI2, TFRC, TIMP2, TK1, TLN2, TM7SF2, TMBIM6, TMED2, TMEM120B, TMEM135, TMEM184B, TMEM41B, TMPRSS9, TMTC2, TMTC3, TNFRSF10B, TNFRSF10D, TNKS, TNPO3,
TOM1L2, TOR1AIP2, TP63, TPI1, TPM3, TRAPPC9, TTC1, TTLL10, TUBA1A, TUBGCP2, TULP3, TXNIP, TYW1B, UBAP2, UBB, UBC, UBE2E2, UBE4A, UBL4A, UBR3, UBXN1, UGGT1, ULK4, USP32, USP49,
USP9X, VCL, VDAC2, VMP1, VPS53, VPS8, VTI1A, WASHC4, WDR37, WDR47, WDR70, WSCD1, XRN1, YWHAB, ZBTB43, ZER1, ZFP90, ZKSCAN1, ZKSCAN5, ZNF106, ZNF281, ZNF367, ZNF394, ZSWIM6, ZZEF1

Down-regulated or lower (500):
ABCC1, ABCC2, ABCC3, ABCC4, ABTB3, ACTN1, ADAMTS10, ADGRG6, ADNP, AGFG1, AGR2, AKAP12, AKR1B10, AKR1C1, AKR1C2, AKR1C3, AKT3, ALCAM, ALDH1A1, ALDH3A1, ALDH3B1, ALG8, ANKRD17, ANKRD44, ANP32A,
ANP32B, ANXA1, ANXA2, ANXA4, AOPEP, AP2B1, APP, ARFGEF3, ARHGAP11B, ARHGAP18, ARHGAP24, ARHGAP26, ARHGEF11, ARHGEF28, ARID1B, ARID2, ARTN, ASAP1, ASH1L, ASPH, ASPM, ATAD2, ATE1, ATP1B1, ATP2A2,
ATP2B1, ATP9A, ATRX, ATXN2, AVL9, B4GALT1, BAIAP2L1, BAZ1B, BAZ2B, BCL2L1, BICC1, BICD1, BMPR1B, BMPR2, BPTF, BRCA1, BRD3, C5, CA12, CACNA1D, CACNA2D1, CALD1, CAMK2D, CAPN2, CCND1,
CCND3, CD44, CDC27, CDC42BPA, CDK13, CDK6, CDR2, CEACAM6, CELSR1, CENPF, CHD3, CHD9, CKAP4, CLASP1, CLDN2, CLIP1, CNTLN, CNTN1, CNTNAP3, CNTNAP3B, COL4A5, COL5A2, CP, CPLX2, CREB1,
CSDE1, CSGALNACT1, CTBP2, CUEDC1, CUL1, CUX1, CYP24A1, CYRIB, DAPK1, DENND4C, DENND5B, DHRS3, DIAPH2, DIAPH3, DIP2B, DIS3L, DNAJC22, DNAJC7, DNM1, DOCK1, DOCK10, DOCK5, DSG2, DST, DSTN,
DUSP16, DUSP4, DYRK1A, ECPAS, EDN1, EFNA5, EGFR, EGLN1, EHBP1, EIF2AK2, EIF3A, EIF4B, EIF4G3, ELMO1, ENO1, ENOSF1, EPB41L1, EPHX1, EPS8, ERC2, ETFA, EVA1C, EYA4, FADS2, FAM107B,
FAM120A, FAM168A, FBXO17, FCGBP, FGG, FILIP1, FN1, FNDC3B, FOXP1, FRMD3, FTL, FYCO1, GAPDH, GCLM, GCNT3, GLIS3, GNAQ, GNB1, GNPDA1, GPATCH8, GPC6, GPCPD1, GPRIN3, GPX2, GRAMD1A,
GRAMD1B, GSR, GTF2I, GTF2IRD1, GULP1, HACD3, HDAC8, HECTD1, HIF1A, HIPK2, HNRNPUL1, HUWE1, IDE, IGF1R, IGF2BP1, IGF2BP3, IGFBP4, IGSF11, IMMP2L, INPP4B, ITGA3, ITGA6, ITGB1, ITGB5, JMJD1C,
JUP, KANK1, KANSL1, KCMF1, KDELR1, KIF21A, KIFC3, KLHL5, KPNB1, KRT18, KRT7, KRT8, KRT81, KYNU, LAMB1, LAMC1, LAPTM4B, LARP1, LASP1, LDHA, LGR4, LHFPL2, LIMCH1, LIMD1, LITAF,
LMNA, LPGAT1, LPP, LRBA, LRMDA, LRP10, LRP5, LRRFIP2, LRRK2, LSM14A, LTBR, MACF1, MAML3, MAP1B, MAP2K4, MAP3K20, MAP4, MAP4K4, MAP7, MBNL1, MCU, MED13L, MEGF9, METTL8, MGLL,
MGST1, MISP, MKI67, MKLN1, MLLT10, MLPH, MORC4, MPG, MPZL1, MSI2, MSN, MTA3, MTCL1, MTCL2, MTDH, MTHFD1L, MTUS1, MUC5AC, MUC5B, MYO10, MYO19, MYO1E, MYO5C, MYOF, NAMPT,
NAP1L1, NCOA2, NCOA3, NCOA6, NCOA7, NCOR1, NCOR2, NEBL, NEDD4, NF1, NFAT5, NFE2L2, NFIA, NFIB, NFX1, NLN, NPAS2, NQO1, NR3C1, NRCAM, NRG1, NRIP1, NRP1, NSD1, NSD2,
NSD3, NTN4, NUCKS1, OPA3, OSBPL10, PACS1, PALLD, PAPPA, PARD3, PARD3B, PATJ, PAWR, PBX1, PCBD2, PCDH9, PCDHB16, PCED1B, PCSK5, PDE10A, PDE3A, PDE4B, PDE4D, PDE7B, PDE8A, PDLIM5,
PDS5A, PER2, PFN1, PHACTR2, PHF21A, PHGDH, PHLPP1, PIR, PLCB1, PLCB4, PLCH1, PLD5, PLEKHA5, PLS3, PM20D1, PMEPA1, POC1B, POLK, PON2, POU2F1, PPP1R9A, PPP3CA, PRAG1, PRKCA, PRKCE,
PRRC2B, PRRC2C, PSD3, PTGR1, PTK2, PTMS, PTPN12, PTPRG, PTPRJ, PTPRK, PTPRM, PUM2, PUS7, RAB10, RAI14, RBFOX3, RBM39, RBM47, RBMS1, RBPMS, REEP3, RFX7, RHOBTB1, RICTOR, RIN2,
RNASE12, RNF213, RNF217, ROCK2, RPH3AL, RPRD2, RPS17, RPTOR, RSPO3, S100A10, SBF2, SCAF11, SCMH1, SEMA3C, SENP6, SEPTIN9, SETBP1, SETD5, SH3D19, SH3PXD2A, SH3RF1, SHANK2, SHLD1, SHTN1, SIK3,
SIPA1L3, SLC12A2, SLC22A3, SLC35F3, SLC39A11, SLC3A2, SLC7A11, SLC7A5, SLTM, SMAD3, SMC4, SMIM14, SMIM44, SOS1, SPATS2, SPATS2L, SPINT2, SPTBN1, SRGAP1, SRSF4, SSH1, ST6GAL2, STAG2, STK39, STRN3,
SUCLG2, SYNE2, TACC2, TAF15, TBC1D5, TBC1D8, TBL1XR1, TBX18, TCF12, TFPI, TGIF1, TGOLN2, THRB, THSD4, THSD7A, TLK1, TM4SF1, TM4SF20, TMCC1, TMOD3, TMPRSS4, TMSB10, TNFAIP8, TNFRSF1A, TNRC18,
TNS3, TOP2A, TPD52, TPM4, TRIM56, TRIO, TRIP12, TRPM7, TSPAN14, TTC28, TUBA1B, TUBB, TUBGCP5, TXN2, TXNRD1, UBASH3B, UBE2R2, UGDH, USP3, USP34, UTRN, VCAN, VEZT, VIM, VPS35L,
VRK2, VSIG10, WDFY3, WWC1, WWOX, WWTR1, XIAP, XPO1, YAP1, YIPF4, YWHAE, ZBTB20, ZBTB38, ZFHX3, ZFR, ZMYND8, ZNF207, ZNF33A, ZNF518A, ZNF609, ZNF644, ZNF652, ZNRF3, ZRANB3, ZZZ3

Set: A549 PANOBINOSTAT 10UM 24H
